Set: NPRL2
Species: Homo sapiens
Database: Harmonizome dataset LINCS L1000 CMAP CRISPR Knockout Consensus Signatures
Description: nitrogen permease regulator-like 2 (S. cerevisiae).  (NCBI Entrez Gene Database, 10641)
Link: https://ncbi.nlm.nih.gov/gene/10641
Set type: gene perturbation
Association: gene-gene associations by differential expression of gene A following perturbation of gene B
Measurement: gene expression by L1000 assay

Increased expression (249):
MAGEA3, KRT7, JPT2, KRT14, WASHC4, DEFB1, MET, ANXA4, SPRED2, SCGB2A1, CLTB, TFRC, SQLE, CSTA, INHBB, SFN, POSTN, MMP11, PLXNA1, TP53I3, MAGEA12, AKAP8, EZR, KRT19, ANPEP,
SH3BP4, HSPA1A, SERPINB2, COL5A2, HCRT, EFHC1, PLLP, DIPK1A, SERPINF1, COL5A1, KRT8, RGCC, SERPINA5, KRT5, SH3TC1, SPINK1, DHRS2, LAMC2, FGG, CTSZ, CCL20, GNG11, FADS3, HAL, COL11A1,
TYMP, PPP1R14B, REXO2, SELENOW, LAMP5, SLC16A5, HOXB7, PERP, SDC1, TRIM29, CFH, HSD17B2, GNA15, GSTP1, RALB, MGLL, HNMT, FYN, BAG2, LGR4, KRT6A, AKR1C3, F2RL1, TPPP3, IL1R2,
FGFR1, VCAM1, BIK, BTG3, EMP1, MRPL18, PRAME, PLCB1, VEGFB, GAB2, COL3A1, PLPP2, UCP2, LY6D, MYRF, PLS3, FGA, DSP, TACSTD2, SF3B1, TMPRSS4, AMDHD2, ANXA3, ZNF706, FGB,
RTN2, SLC39A4, LGALS3, TM4SF4, KLK5, GAS6, PCOLCE, MUC16, HMGA1, ACAT1, SIK1, VTN, HEBP2, MAGEA1, TXN, ORM1, GOT1, FTH1, PDCD10, NXN, UGT2B28, BAD, THBS2, OPLAH, TIMM17B,
PLAAT3, LAMB3, MMP19, SAR1B, S100P, DUSP11, PROS1, S100A9, RPL10, EPS8L2, MYOF, ATF3, SLPI, SPRR2B, NDUFV1, RPS4Y1, VPS72, CALML3, PPP1R3C, ACSL4, QPRT, SOX13, HP, ATF4, POLR2G,
RBM39, GLDC, HABP2, TUFT1, LOXL1, RBM7, INHBE, SUPV3L1, ENPP2, PDGFRA, DYNLT1, LRRC1, CHD1L, APOB, NADSYN1, RHOD, PNN, KDM5D, DDX3Y, PLXNB2, BST1, UPK1B, SYNE3, BRMS1, AGT,
EMP2, EVI2A, IDH3A, ASNS, SPINK5, B9D1, PRKCI, MOXD1, ADAMTS2, GBA1LP, ARHGAP32, SLC38A2, FABP5, HPGD, TACC2, PHYH, TWF1, APOA2, KRT6B, CRP, CLIC5, MNAT1, FKBP9, APOC3, TM4SF5,
DYNC2H1, ARG1, MOSPD1, YWHAE, SLCO4A1, SLURP1, ZNRD2, TNFAIP1, PSMD10, GPX7, THY1, SLC7A1, GPR143, IVNS1ABP, GPNMB, DDA1, CLNS1A, PSMA6, NINJ2, UBXN1, MRPS12, CRISPLD2, PLBD1, OLFML3, PTP4A3,
SATB2, KLK8, MRPL48, TCIRG1, MXRA5, SARS1, IL1R1, ATP6V1B1, RND3, GMFB, DVL3, TES, SPRR1A, EIF1AY, EIF4E2, MAN2C1, DRAM1, TNFRSF25, TMEM126B, NOTCH1, AHSG, MAPK6, MIR22HG, ZDHHC6

Decreased expression (250):
WDR7 MAP7 BMP4 NFATC3 IFITM1 RAD23B RARRES1 TFF1 RNF167 IKBKE LMO3 GRIA2 PCSK1 PCP4 NEFH IFI6 NPIPB3 IGFBP2 IFI44L TENT5A DCLK1 GALNT12 ATP8B1 ATP8A1 PRKACB
SERPINE2 MGP AKAP12 RRAGA COG7 PDIA3 SPINK2 BASP1 FN1 KCND3 NRN1 PTGS2 PDLIM3 NTRK2 CHI3L1 ISG15 PBX1 HIRA CYP1B1 SSBP2 HERC6 ENO2 MAP3K5 DNAJC7 MYH11
ZNF160 AMACR MMP9 SORBS2 HOPX PHLDA1 RTN1 PLN CHGB IRS2 ANXA6 PRR11 CPE NCAM1 CST7 ZNF91 ENPP1 HAUS2 HBB TFPI2 HSD11B1 NUCKS1 PLA2G2A CYTL1 OLFM4
PRPF4 REEP1 ITM2A SFRP1 TNC PRKCB GUSBP3 DACH1 GPM6B LIPG TARP A2M SMC1A TMEM47 CDH3 SYT1 ERAP2 CST3 ABHD6 ECM1 ADH1B NR2F2 GNAS ZCCHC2 PDE8B
CXCL1 ZNF721 DNAJC12 SLC44A4 IGFBP5 ABHD2 LARS1 IFIT1 CRABP1 TXNL1 DDX60 CYP1A1 SORBS1 MPO STOM ARL6IP5 C1orf56 LGALS1 CYP1A2 SYNE1 CCDC47 EGR2 TRIM14 DNAJA3 DES
ZNF611 FLNA ACTC1 BTN3A2 NKX3-1 CTSW CNTNAP2 HLA-DQA1 NR4A2 TMSB15A CPA3 ARHGEF9 MAFB ZBTB20 NR2F1 PARM1 GLIPR1 SNCA FUS SOBP MPHOSPH8 RFC5 SAP18 CH25H OAS3
DENND4C PNMA2 VPS4B TMED9 TENT5C GTF2H3 FBXW12 DDR2 CACNA2D2 XIC THBS4 PRUNE2 LEF1 TMEM158 CLU CCNA1 PNMA8A TFF3 NCKAP1L IFIT5 USP18 KDSR NPY1R SCG5 CHRDL1
DLST GSTT1 ALDH1A3 ZBTB38 EYA1 ZNF264 FGF13 TAF15 TCIM SLC5A6 ABCA8 ACAA2 IGF1 HSPA5 ATP1A2 DIP2A LTF KLHL27 RNF125 RSAD2 ST3GAL5 PLPP3 ACTG2 RNF128 CREB3L2
TCN1 BST2 OAS1 LMAN1 U2AF1 CTNNA2 GUCY1A1 RAB14 PRDX2 BUD23 RHOBTB3 TMBIM4 CADPS2 ZNF652 ACP2 TBC1D31 SH3GL2 AKAP7 MAN1C1 CEACAM5 GALNT7 SLC39A6 VCL NFIB HERC5
AQP1 CA11 ABAT MEG3 SPARCL1 MMP12 IFI16 LDB3 ATP1A1 STAT1 TSPAN31 LMOD1 NDRG2 NELL2 NR3C1 NRXN3 TSPAN7 TMEM100 SMAD4 FGL2 PDAP1 TCAF1 RDH11 GANAB SLC4A4
